# Pdz Topk-32 Called Pbki GSE64341 1

Organism: Homo sapiens
Source: Enrichr library RNAseq Automatic GEO Signatures Human
Set type: genes differentially expressed between conditions of a GEO RNA-seq study

Up-regulated or higher (250):
ABCA12, ABCA4, ABHD4, AC090094.1, ADGRF4, AGPAT5, AHR, AKR1B1, AKR1B10, AKR1C1, AKR1C2, AKR1C3, ALAS1, ALDH3A1, ALDH3A2, ANGPT2, ANKEF1, AP5B1, AP5Z1, APOL1, APOL2, APOL6, ARL8B, ASPH, ATF3,
ATP2B1, ATP6V1H, B3GNT5, BACE2, BEX2, BFSP1, BIRC3, BLVRB, BRI3, C11orf71, CAMK2D, CASP4, CASP8, CBR3, CCPG1, CCR2, CD22, CDKN1A, CDKN2B, CEMIP2, CHPF, CHST1, CLCN3, CLCN7, CLIC2,
CLIP4, CLU, CMKLR2, CPEB4, CPXM2, CSTB, CTNS, CTSD, CUL7, CXCL8, CYP1A1, CYP1A2, CYP4F11, CYP4F3, DDX60, DIO3, DMRT1, DNAJB4, DRD5, DTX3L, DUSP3, EEIG1, EGF, ELF3, ENC1,
ERP29, FAM171B, FAM43A, FBN1, FCRLA, FECH, FGF13, FIBIN, FLCN, FLVCR2, FNIP1, FTH1, FTH1P10, FTH1P12, FTH1P16, FTH1P4, FTH1P7, FTL, G6PD, GABARAPL1, GCLM, GLIS3, GLMP, GNPDA1, GNS,
GPNMB, GRIN3A, GRN, GSR, GTPBP2, H2BC21, H3C10, H3C6, H4C8, HERC5, HMGCS2, HNF4A, HOXB9, HS1BP3, HSD17B14, HSPB8, ID2, IDH1, IFI16, IFI27L2, IFI44, IFIT1, IFIT2, IFIT3, IGFBP3,
IL6R, IRF1, ISG15, ISG20, KIAA0513, KLHDC7B, KLHL21, KRT75, LAMB3, LAMP1, LAMP3, LARP6, LCN2, LCP1, LHFPL2, LPXN, LY96, MAFB, MAFG, MAP1LC3B, MAP2, MAT1A, MCTP1, ME1, MFSD1,
MMP13, MOCOS, MPZ, MR1, NCOA7, NCR3LG1, NEU1, NLRC5, NOS3, NPEPPS, NQO1, NRG3, OAS1, OASL, OLAH, OPTN, OR2A9P, OSGIN1, PANX2, PEA15, PGD, PHYH, PIP, PLAAT4, PLEKHG1,
PLPP2, PLXDC2, PRDM4, PRDX1, PRSS1, PRSS23, PSAP, PTGR1, PTPDC1, PTPRG, RAB3IL1, RCAN2, RDH10, RENBP, RIGI, RNASEL, RP11-443P15.2, RRAGC, RSAD2, SACK1G, SAMHD1, SCEL, SCPEP1, SDSL, SEL1L3,
SEPHS2, SERINC2, SERPINA3, SERPINB8, SHTN1, SLC35F6, SLC38A7, SLC3A2, SLC41A2, SLC48A1, SLC7A11, SLC9D1, SLFN5, SPATA20, SPIRE1, SPRING1, SQSTM1, SRXN1, ST3GAL1, STK32A, STX3, TALDO1, TANGO2, TBC1D20, TENM4,
TFE3, TGM1, THBS1, TMEM140, TNFRSF21, TNFRSF9, TPP1, TRANK1, TREML3P, TRIM16, TRIM16L, TRIM38, TSPYL4, TTC39A, TXNRD1, UAP1L1, UPP1, WNT9A, ZC3H12A, ZC3H12C, ZC3HAV1, ZNF554, ZNF746, ZNFX1, ZPLD1

Down-regulated or lower (250):
ABCC4 ACSL3 ADRB2 ARFIP2 ARHGEF26 ASB2 ASIC1 ATAD2 ATF6B BCAR3 BEND4 BMPR1B C17orf58 C19orf48P C1orf21 C2CD5 C2orf72 CA12 CADM1 CAMK2N1 CAMKK2 CANT1 CBLN2 CCDC77 CCNB1IP1
CDC45 CDK14 CDK18 CENPH CENPN CHEK1 CHEK2 CHPT1 CHRNA2 CNN2 CNOT8 CPNE1 CREB3L4 CRIP2 CTDSPL2 CXCL12 DCAF6 DDC DDIT4 DEK DLX1 DOC2A DPCD DPP4 DPYSL3
DRAM2 DSG2 DUSP4 EBPL ECI2 ELOVL2 ELOVL6 EMP2 ENDOD1 ENOX1 ENPP3 FAAH FAF1 FAM162A FAM174B FAM216A FANCI FBL FBXO38 FKBP5 GALNT7 GCNT1 GDPD1 GLO1 GLUD1
GNAI1 GNB4 GPC3 GPC6 GPN3 GPSM2 HDAC1 HDHD5 HLF HLTF HMG20B HMGB2 HMGXB4 HOXB13 HSD17B6 HTR3A IDH3A IFT81 IGF1 IL1RAP IMMP2L INHBB INPP5B INSIG1 IPO5
IPO7 KCTD3 KIF15 KIF22 KIF23 KLK2 KLK3 KLKP1 KNTC1 KYAT1 LBR LDLRAD3 LEO1 LETMD1 LFNG LPCAT4 MAP2K6 MCCC2 MCM3 MED30 METTL17 METTL8 MIPEP MIS18A MLXIPL
MMP11 MOB1A MPC2 MRE11 MTARC1 MTHFD2 MXD3 MXRA7 MYC NAAA NAP1L1 NASP NCAPD3 NDC1 NET1 NETO1 NKX3-1 NMU NPM3 NPR3 NREP NUDT21 NUP160 OAT ODC1
OSBPL8 OSGEPL1 OTULINL PAICS PAIP2 PCCA PDE9A PDIA5 PDK1 PER1 PER2 PFKM PHF10 PHLDA1 PIAS3 PIK3AP1 PKNOX2 PLD2 PLPP1 PPFIA2 PPIH PPP1CC PRKCI PRKD1 PRPS2
PRR15L PTMA PTTG1 PYGL RAD21 RASSF3 RBBP7 RCC1 RFC3 RGMB RGS10 RPIA RPL22 RPSA RUMY2 RWDD2A SASS6 SCML2 SINHCAF SKA1 SKA2 SKP2 SLC16A10 SLC22A3 SLC25A12
SLC25A40 SLC29A1 SLC2A12 SLC35D4 SLC39A8 SLC45A3 SLC4A4 SLC7A2 SLPI SMC4 SMS SMYD2 SNRPA SNRPA1 SOCS2 SPDEF SRSF4 STK39 STX2 SUCLG2 TBC1D31 TEX19 TLK1 TM4SF1 TMEM123
TMEM209 TMEM64 TMEM87B TMPRSS2 TNFAIP8 TNFRSF19 TOMM20 TRIM3 TRIM36 TRIQK TRIT1 TRPM8 TSC22D3 TTC6 TUSC3 TXNDC12 UAP1 UBA2 UBE2E3 UNC5A VASH2 WDHD1 WDR54 ZCCHC7 ZNF385B

Study: GSE64341
